Organism: Homo sapiens
Source: Harmonizome dataset PerturbAtlas Signatures of Differentially Expressed Genes for Gene Perturbations
Set type: gene perturbation
Association: gene-gene perturbation associations by differential expression of gene A following perturbation of gene B
Measurement: gene expression by RNA-seq

Increased expression (100):
SDC2, GAPDH, BSG, SDCBP, CAT, PECAM1, PLEKHB2, LITAF, CNN2, CLEC11A, SLC16A3, CD74, GANAB, CD63, FLOT2, GRN, RAC1, MYO1G, MPO, HSP90B1, CDKN1A, ANKRD11, DDOST, MDM2, SQSTM1,
PDIA6, PLD4, C3, ZYX, FAM107B, CST3, CD70, BST2, LY6E, HSPA5, ACSL1, GSN, LENG8, MOB3A, CD164, PPP1R9B, ACTG1, IDH1, RNH1, RNF213, CLTC, IRF8, SUB1, ADAR, STAT1,
ITGA5, MKNK2, SIRPA, CHI3L1, TMSB4X, SSR4, OS9, PRSS8, FTH1, S100A11, FLNA, ITGB2, PPIF, LYZ, IGF2R, NACC2, PPP1R27, FTL, HLA-B, HLA-A, PRTN3, CTSB, CTSG, GNS, STT3B,
B2M, TNFRSF10B, LCP1, LAMP2, ANXA6, M6PR, AZU1, PRDX1, ZFR, FXYD5, RHOA, WARS1, ACTB, HLA-E, PSAP, TXNIP, CITED2, SAMHD1, HIP1, ELANE, QSOX1, TRIM25, TRIM22, HLA-C, RNASE2

Decreased expression (100):
- ATP2A3 (ATPase sarcoplasmic/endoplasmic reticulum Ca2+ transporting 3)
- MARCKSL1 (MARCKS like 1)
- RBM6 (RNA binding motif protein 6)
- ZNF185 (zinc finger protein 185 with LIM domain)
- TGFB1 (transforming growth factor beta 1)
- MFAP4 (microfibril associated protein 4)
- TIMELESS (timeless circadian regulator)
- ATG13 (autophagy related 13)
- MCM6 (minichromosome maintenance complex component 6)
- MCM5 (minichromosome maintenance complex component 5)
- MCM2 (minichromosome maintenance complex component 2)
- BIRC5 (baculoviral IAP repeat containing 5)
- FGFR1 (fibroblast growth factor receptor 1)
- FGFR3 (fibroblast growth factor receptor 3)
- TBC1D4 (TBC1 domain family member 4)
- DDX23 (DEAD-box helicase 23)
- SLC44A1 (solute carrier family 44 member 1)
- TPX2 (TPX2 microtubule nucleation factor)
- PELP1 (proline, glutamate and leucine rich protein 1)
- KIF2C (kinesin family member 2C)
- SMC1A (structural maintenance of chromosomes 1A)
- CIT (citron rho-interacting serine/threonine kinase)
- TNS3 (tensin 3)
- BHLHE40 (basic helix-loop-helix family member e40)
- ASPM (assembly factor for spindle microtubules)
- PKP4 (plakophilin 4)
- NCAPD3 (non-SMC condensin II complex subunit D3)
- SMC2 (structural maintenance of chromosomes 2)
- MVB12B (multivesicular body subunit 12B)
- GATA2 (GATA binding protein 2)
- VAT1L (vesicle amine transport 1 like)
- COMMD8 (COMM domain containing 8)
- SLC1A5 (solute carrier family 1 member 5)
- SLC2A3 (solute carrier family 2 member 3)
- PIM1 (Pim-1 proto-oncogene, serine/threonine kinase)
- FKBP5 (FKBP prolyl isomerase 5)
- ITPR3 (inositol 1,4,5-trisphosphate receptor type 3)
- PPM1G (protein phosphatase, Mg2+/Mn2+ dependent 1G)
- ATP2B4 (ATPase plasma membrane Ca2+ transporting 4)
- RAD23A (RAD23 nucleotide excision repair protein A)
- MYBL2 (MYB proto-oncogene like 2)
- MBL2 (mannose binding lectin 2)
- BLMH (bleomycin hydrolase)
- GIGYF2 (GRB10 interacting GYF protein 2)
- UNG (uracil DNA glycosylase)
- CDK1 (cyclin dependent kinase 1)
- CENPB (centromere protein B)
- IVNS1ABP (influenza virus NS1A binding protein)
- NDUFAB1 (NADH:ubiquinone oxidoreductase subunit AB1)
- MTR (5-methyltetrahydrofolate-homocysteine methyltransferase)
- TCOF1 (treacle ribosome biogenesis factor 1)
- RFLNB (refilin B)
- UTP14A (UTP14A small subunit processome component)
- FEN1 (flap structure-specific endonuclease 1)
- WDR46 (WD repeat domain 46)
- SFSWAP (splicing factor SWAP)
- SUPT16H (SPT16 homolog, facilitates chromatin remodeling subunit)
- TBC1D16 (TBC1 domain family member 16)
- AQP3 (aquaporin 3 (Gill blood group))
- CEBPG (CCAAT enhancer binding protein gamma)
- SWAP70 (switching B cell complex subunit SWAP70)
- KRI1 (KRI1 homolog)
- EPOP (elongin BC and polycomb repressive complex 2 associated protein)
- MAD2L1 (mitotic arrest deficient 2 like 1)
- EPB41L2 (erythrocyte membrane protein band 4.1 like 2)
- ACSS1 (acyl-CoA synthetase short chain family member 1)
- PPT1 (palmitoyl-protein thioesterase 1)
- EIF4EBP1 (eukaryotic translation initiation factor 4E binding protein 1)
- COL27A1 (collagen type XXVII alpha 1 chain)
- FANCI (FA complementation group I)
- CHCHD4 (coiled-coil-helix-coiled-coil-helix domain containing 4)
- NAA50 (N-alpha-acetyltransferase 50, NatE catalytic subunit)
- RRM1 (ribonucleotide reductase catalytic subunit M1)
- KNTC1 (kinetochore associated 1)
- ICMT (isoprenylcysteine carboxyl methyltransferase)
- CDCA7L (cell division cycle associated 7 like)
- HAX1 (HCLS1 associated protein X-1)
- PPP5C (protein phosphatase 5 catalytic subunit)
- ADAMTS10 (ADAM metallopeptidase with thrombospondin type 1 motif 10)
- NR2F1 (nuclear receptor subfamily 2 group F member 1)
- DHTKD1 (dehydrogenase E1 and transketolase domain containing 1)
- SETD3 (SET domain containing 3, actin N3(tau)-histidine methyltransferase)
- SRPRB (SRP receptor subunit beta)
- NKD2 (NKD inhibitor of Wnt signaling pathway 2)
- HIRIP3 (HIRA interacting protein 3)
- UBASH3B (ubiquitin associated and SH3 domain containing B)
- EIF4EBP2 (eukaryotic translation initiation factor 4E binding protein 2)
- KIF14 (kinesin family member 14)
- ZNF395 (zinc finger protein 395)
- NCR3LG1 (natural killer cell cytotoxicity receptor 3 ligand 1)
- ZWINT (ZW10 interacting kinetochore protein)
- RABL6 (RAB, member RAS oncogene family like 6)
- GTF3A (general transcription factor IIIA)
- NOC2L (NOC2 like nucleolar associated transcriptional repressor)
- SPTLC1 (serine palmitoyltransferase long chain base subunit 1)
- CHAF1A (chromatin assembly factor 1 subunit A)
- SDHD (succinate dehydrogenase complex subunit D)
- SAE1 (SUMO1 activating enzyme subunit 1)
- EI24 (EI24 autophagy associated transmembrane protein)
- HMX3 (H6 family homeobox 3)

Gene list: Perturb_13503_KD_CEBPG_SRP324237
KD perturbation targeting CEBPG in MV4-11 cell line (Study accession: SRP324237) (PerturbAtlas)
